Ethyl-Methanesulfonate
Homo sapiens, Enrichr library LINCS L1000 Chem Pert Consensus Sigs

Set type: genes differentially expressed after treatment with a drug or compound
Resource: https://maayanlab.cloud/sigcom-lincs/#/Download

Up-regulated or higher (245):
A2M, ABCG2, ACYP1, AMDHD2, ANGPT2, ANKRD10, APOA2, ARL6IP5, ASAP2, ATF3, ATP1B3, ATP2B4, ATP9A, ATXN1, BCAP31, BDKRB1, BHLHE41, BPGM, CALCOCO2, CAPZB, CARHSP1, CCL20, CCND2, CD34, CD74,
CD9, CDH16, CENPU, CHMP2A, CITED2, CLEC11A, CLN5, CNOT1, COG5, COG7, COL15A1, COL1A2, COL6A1, COL6A2, COL6A3, COL9A3, COPS7A, CRCT1, CRISP3, CRNN, CRTAC1, CTSA, CTSK, CTSV, DDX10,
DDX17, DES, DHRS2, DLX2, DNAJA1, DNAJA3, DNM1L, DSTN, E2F2, ECM1, EFNA1, EIF1AY, EIF4A3, ELF3, ELK3, ENO2, ERGIC3, EYA2, FAM120A, FAM162A, FBXO11, FN1, FUS, FXYD3, GANAB,
GAP43, GINS1, GNAS, GNL3, GPRC5A, GPX1, GRWD1, GULP1, HILPDA, HMG20B, HNRNPA2B1, HOPX, HOXC4, HSP90AA1, IARS2, ID3, IGF2BP3, IGFBP5, IGHMBP2, IGLL1, IGSF3, IL6ST, ISCU, ITM2A, IVNS1ABP,
JUP, KDM5D, KLF5, KLK10, KLK11, KLK6, KLK8, KRT13, LAMC1, LCN2, LGALS3, LGALS3BP, LIMCH1, LMO4, LOXL2, LPIN2, LRBA, LRRC17, LRRFIP2, LSM4, LTBP1, LUM, LYPD1, MAGEA3, MAGEA6,
MAL, MAST4, MAVS, MECOM, MEIS1, MEIS2, MFSD12, MKKS, MLF1, MMP11, MPPED2, MPV17, MRPL34, MSLN, MSMB, MTUS1, MUC16, NELFCD, NPIPA1, NPR1, NPY, NR1H2, NSFL1C, OAZ1, OXA1L,
PAEP, PCNA, PCSK2, PCSK5, PDAP1, PDGFRL, PDIA3, PDLIM3, PI3, PIP5K1A, PITX1, PKM, PKP1, PLAT, PMEPA1, PPFIBP1, PPP1R11, PPP1R15A, PRDX1, PRKD3, PRMT1, PRSS21, PSCA, PTGES, RAD23B,
RANBP9, REEP1, REXO2, RGS1, RHCG, RIPK4, RNF24, RPN2, RPS4Y1, RPS5, S100A11, SCEL, SCGB2A2, SCNN1A, SCNN1B, SELE, SERINC5, SHB, SIK1, SLC14A1, SLC2A3, SLCO3A1, SLPI, SLURP1, SNRPB,
SOD2, SOX15, SPARC, SPATS2, SPINK1, SPINK2, SPRR3, SPRY1, SRSF5, SRSF7, ST3GAL5, STOM, TACSTD2, TDRD3, TENT5C, TFPI, TGM1, TLE2, TMED9, TMEM134, TMEM230, TMOD1, TMPRSS11E, TNFAIP3, TNFSF4,
TNS3, TOR1B, TPI1, TPM4, TRAM1, TRAPPC3, TSPAN8, TUBB, TULP3, TYMS, TYRP1, VPREB1, WASF1, WDR26, XPO7, YPEL5, ZBED2, ZFAND5, ZMYND8, ZNF207

Down-regulated or lower (240):
SLC15A2 MAOB GZMA COMMD8 TPD52L1 TMEM176A PTPN7 SLC7A7 C1QA ATP8A1 OAS2 NTRK2 RAB32 ABHD6 CCL19 CD302 STK38L RXYLT1 GMFB CAMKK2 CEMIP PLIN2 NFATC3 LY96 EGR2
TIMM9 RAP1GAP2 ARMCX2 TNIK GRIA2 PUF60 THBS1 CXCL10 HLA-DOB HDAC9 LST1 ADAM28 CR2 SERPINA1 RAB2A PRKACB PCP4 CXCL12 RCN1 CLEC2B GALNT10 GCA LCK UCP2 HNMT
KLF13 MS4A4A SLC38A1 CCN2 RELB PID1 RAPGEF5 PON3 GCH1 ALPL IRF9 LRRC8D PIGB GRK5 NCF2 PLEKHB1 ASPH CASP1 SMAD2 MNDA CCR5 FGFR1 KCTD14 MT1HL1 SEL1L3
SPOCK1 SERPINB9 HTATIP2 CYP1B1 SERPINH1 CDC42EP3 STARD7 ENPP2 PLEKHM1 KRT23 S100A12 ASS1 ACOT9 MAMLD1 SERPINA3 ADH1C MS4A1 ALDH1A1 LGALS1 CH25H CXCL11 CCR1 CHI3L1 CPA3 ANPEP
ARAP2 ADO SELENBP1 GSTA1 DKK1 TXNDC9 PIR CD163 GAB2 XYLT1 PTGIS IFI44 AGT RTN1 SELENOP SLC27A2 MCTP1 FCER1A CCL4 MT1H PLA1A RIPOR2 MT1F PLAC8 CD8A
RCAN2 CCR7 UVRAG CXCL14 TMEM14A GCLM LY86 GALC AP1S2 CHST2 TLR4 GABRP AKR7A3 PLXNC1 EGR3 HSPA8 FCN1 SLC67A1 C1QB ZFAND1 DDAH1 MT1E LRP8 CYBB STK26
IRF8 CXCL9 RUBCNL PTPRN2 RNASE6 THBD PPA1 CSTF2T RRAS2 CCR2 CCN1 P2RY13 EIF2S3 IFI44L PRKCB GIMAP6 FADS3 MARCKSL1 AKR7A2 RNASE1 SERPINF1 LTF FCER1G HSPA2 TYMP
AQP9 TRPS1 CCN3 TMEM158 NID1 CDC20 ADM GIMAP4 PON2 FSCN1 FPR1 LAMP3 CDC25B NELL2 QDPR SERPINI1 MT1X MT1G CRYAB GPX2 EPS8L2 CD93 NFASC CD86 TMEM176B
ELOVL5 CHRDL1 CX3CR1 MAGI2 PTPRC AIM2 PHLDA2 TLR2 LCP1 LY75 MAP2K6 GATM PAK1 MS4A6A ARMCX1 HSPA6 CXCL13 LAP3 CLU IFI6 AIF1 SLC16A1 IDO1 SAMHD1 IL32
ELMO1 CCL8 LSM5 ISG15 HLA-DPB1 MAD2L1 LMCD1 GBP1 ALCAM TSPYL5 SELL TUBB6 DSE EPB41L3 AZGP1
